Organism: Homo sapiens
Source: Harmonizome dataset Tahoe Therapeutics Tahoe 100M Perturbation Atlas
Set type: drug perturbation
Association: gene-drug perturbation associations by differential expression of gene following drug perturbation
Measurement: gene expression by RNA-seq

Increased expression (100):
- IGF2 (insulin like growth factor 2)
- FMN1 (formin 1)
- DDX1 (DEAD-box helicase 1)
- GAPDH (glyceraldehyde-3-phosphate dehydrogenase)
- ACTG1 (actin gamma 1)
- EEF2 (eukaryotic translation elongation factor 2)
- PABPC1 (poly(A) binding protein cytoplasmic 1)
- DST (dystonin)
- TLE4 (TLE family member 4, transcriptional corepressor)
- MYH9 (myosin heavy chain 9)
- TNFRSF19 (TNF receptor superfamily member 19)
- HSP90AB1 (heat shock protein 90 alpha family class B member 1)
- KLHL13 (kelch like family member 13)
- PRRC2C (proline rich coiled-coil 2C)
- RNF213 (ring finger protein 213)
- VEGFA (vascular endothelial growth factor A)
- MEIS2 (Meis homeobox 2)
- DGKH (diacylglycerol kinase eta)
- SEPTIN9 (septin 9)
- MAP1B (microtubule associated protein 1B)
- AOPEP (aminopeptidase O (putative))
- TRIO (trio Rho guanine nucleotide exchange factor)
- HUWE1 (HECT, UBA and WWE domain containing E3 ubiquitin protein ligase 1)
- TPST1 (tyrosylprotein sulfotransferase 1)
- HSPA8 (heat shock protein family A (Hsp70) member 8)
- RPS12 (ribosomal protein S12)
- GREM2 (gremlin 2, DAN family BMP antagonist)
- NCAM2 (neural cell adhesion molecule 2)
- SPTBN1 (spectrin beta, non-erythrocytic 1)
- B2M (beta-2-microglobulin)
- RPL23 (ribosomal protein L23)
- HNRNPA1 (heterogeneous nuclear ribonucleoprotein A1)
- CRH (corticotropin releasing hormone)
- MRTFA (myocardin related transcription factor A)
- SRRM2 (serine/arginine repetitive matrix 2)
- ZMIZ1 (zinc finger MIZ-type containing 1)
- EIF1 (eukaryotic translation initiation factor 1)
- EIF2AK2 (eukaryotic translation initiation factor 2 alpha kinase 2)
- BPTF (bromodomain PHD finger transcription factor)
- ENAH (ENAH actin regulator)
- RET (ret proto-oncogene)
- NRP1 (neuropilin 1)
- CLTC (clathrin heavy chain)
- RPS3 (ribosomal protein S3)
- ITGA1 (integrin subunit alpha 1)
- NFAT5 (nuclear factor of activated T cells 5)
- NPAS2 (neuronal PAS domain protein 2)
- TIPARP (TCDD inducible poly(ADP-ribose) polymerase)
- DKK2 (dickkopf Wnt signaling pathway inhibitor 2)
- LPP (LIM domain containing preferred translocation partner in lipoma)
- RACK1 (receptor for activated C kinase 1)
- RPL19 (ribosomal protein L19)
- FNDC3A (fibronectin type III domain containing 3A)
- HECW2 (HECT, C2 and WW domain containing E3 ubiquitin protein ligase 2)
- PRRC2B (proline rich coiled-coil 2B)
- DDX17 (DEAD-box helicase 17)
- VCL (vinculin)
- RPS6 (ribosomal protein S6)
- SPARC (secreted protein acidic and cysteine rich)
- HSP90AA1 (heat shock protein 90 alpha family class A member 1)
- PTMA (prothymosin alpha)
- ZSWIM6 (zinc finger SWIM-type containing 6)
- ANKS1B (ankyrin repeat and sterile alpha motif domain containing 1B)
- LGR5 (leucine rich repeat containing G protein-coupled receptor 5)
- PKM (pyruvate kinase M1/2)
- LOC112694756 (uncharaterized LOC112694756)
- FAM107B (family with sequence similarity 107 member B)
- PRKCA (protein kinase C alpha)
- JUP (junction plakoglobin)
- ACTN1 (actinin alpha 1)
- LAMC1 (laminin subunit gamma 1)
- MMP16 (matrix metallopeptidase 16)
- RPL3 (ribosomal protein L3)
- TIMP3 (TIMP metallopeptidase inhibitor 3)
- PDE3A (phosphodiesterase 3A)
- DYNC1H1 (dynein cytoplasmic 1 heavy chain 1)
- SET (SET nuclear proto-oncogene)
- RPS17 (ribosomal protein S17)
- HSPA9 (heat shock protein family A (Hsp70) member 9)
- MACF1 (microtubule actin crosslinking factor 1)
- APP (amyloid beta precursor protein)
- STAT1 (signal transducer and activator of transcription 1)
- ATP2B4 (ATPase plasma membrane Ca2+ transporting 4)
- RPL12 (ribosomal protein L12)
- RPLP0 (ribosomal protein lateral stalk subunit P0)
- CSNK1A1 (casein kinase 1 alpha 1)
- TCF7L2 (transcription factor 7 like 2)
- MYO6 (myosin VI)
- ITPRID2 (ITPR interacting domain containing 2)
- RPL38 (ribosomal protein L38)
- SIK2 (salt inducible kinase 2)
- ARHGAP9 (Rho GTPase activating protein 9)
- TCF12 (transcription factor 12)
- PCDH9 (protocadherin 9)
- ADAR (adenosine deaminase RNA specific)
- PTEN (phosphatase and tensin homolog)
- KCNK2 (potassium two pore domain channel subfamily K member 2)
- KPNB1 (karyopherin subunit beta 1)
- AMOTL1 (angiomotin like 1)
- SLC35F3 (solute carrier family 35 member F3)

Decreased expression (100):
HSPA5, AKAP12, RBMS3, NRG1, AKT3, ZBTB20, FBXL20, FAM13A, MAML2, NREP, DIAPH2, KDM3A, FNDC3B, COL3A1, OGA, CPED1, PRKG1, SBF2, HELZ, ERO1A, GBE1, DTNA, FRMD4A, HMGB2, UBR5,
AUH, NAMPT, KLHL24, NALF1, PAN3, PIBF1, BNIP3L, HBP1, SPAG9, C1orf21, CHD6, CCNY, TMSB10, RNF150, NPEPPS, PBX1, MAPK10, TRPC4AP, PHF21A, NEK7, BRWD1, ATRNL1, IRF2BP2, CD55, ERBIN,
TNRC6B, TMEM263, DENND4A, TAF1D, WSB1, TNKS, CDH10, DYNC2H1, SCLT1, GMDS, PNRC1, QKI, CLINT1, RTN4, STARD4, PRTG, SCD, MDGA2, MTHFD1L, LRRC7, KDM5B, SLC8A1, USP3, RNF24, ANK2,
TRA2A, PARD3, MARK3, IGF1R, SEMA4B, URI1, IGFBP3, PSD3, GPR75-ASB3, JMY, ERRFI1, SSH2, ANTXR1, CADM2, PPM1D, RYBP, FOXK1, TFDP2, MCL1, TANC2, FHIP1A, RPS6KC1, NUP153, FNBP1, KMT2E

Gene list: TAK-733_CHP-212
TAK-733 perturbation in CHP-212 cell line (Tahoe Therapeutics)
